# BRD-K00627859_-666_MCF7_24.0_h_10.0_um

Organism: Homo sapiens
Source: Harmonizome dataset LINCS L1000 CMAP Signatures of Differentially Expressed Genes for Small Molecules
Set type: small molecule perturbation
Association: gene-small molecule associations by differential expression of gene following small molecule perturbation
Measurement: gene expression by L1000 assay

Increased expression (64):
- 1060P11.3
- AKR1C1 (aldo-keto reductase family 1 member C1)
- AKR1C2 (aldo-keto reductase family 1 member C2)
- ALDOC (aldolase, fructose-bisphosphate C)
- ANGPTL4 (angiopoietin like 4)
- ANXA1 (annexin A1)
- AP3S1 (adaptor related protein complex 3 subunit sigma 1)
- ASPH (aspartate beta-hydroxylase)
- C3 (complement C3)
- CAMK2N1 (calcium/calmodulin dependent protein kinase II inhibitor 1)
- CAV1 (caveolin 1)
- CFD (complement factor D)
- COMP (cartilage oligomeric matrix protein)
- CORO1A (coronin 1A)
- CRABP1 (cellular retinoic acid binding protein 1)
- DEGS1 (delta 4-desaturase, sphingolipid 1)
- DKK3 (dickkopf Wnt signaling pathway inhibitor 3)
- DPYSL3 (dihydropyrimidinase like 3)
- DUSP1 (dual specificity phosphatase 1)
- ECM1 (extracellular matrix protein 1)
- EGLN3 (egl-9 family hypoxia inducible factor 3)
- EPAS1 (endothelial PAS domain protein 1)
- FN1 (fibronectin 1)
- FOSL1 (FOS like 1, AP-1 transcription factor subunit)
- GALNT6 (polypeptide N-acetylgalactosaminyltransferase 6)
- GLRX (glutaredoxin)
- HLA-B (major histocompatibility complex, class I, B)
- IFI16 (interferon gamma inducible protein 16)
- IFI27 (interferon alpha inducible protein 27)
- IGFBP6 (insulin like growth factor binding protein 6)
- IL32 (interleukin 32)
- ISG20 (interferon stimulated exonuclease gene 20)
- LGALS1 (galectin 1)
- MAN1A1 (mannosidase alpha class 1A member 1)
- MAP1B (microtubule associated protein 1B)
- MDK (midkine)
- MLLT11 (MLLT11 transcription factor 7 cofactor)
- MME (membrane metalloendopeptidase)
- MVP (major vault protein)
- NPTX2 (neuronal pentraxin 2)
- OLFM4 (olfactomedin 4)
- PDGFD (platelet derived growth factor D)
- PLIN2 (perilipin 2)
- PPFIBP1 (PPFIB scaffold protein 1)
- PTN (pleiotrophin)
- PYGL (glycogen phosphorylase L)
- REEP1 (receptor accessory protein 1)
- SCGB1D2 (secretoglobin family 1D member 2)
- SCGB2A1 (secretoglobin family 2A member 1)
- SCGB2A2 (secretoglobin family 2A member 2)
- SCPEP1 (serine carboxypeptidase 1)
- SOX9 (SRY-box transcription factor 9)
- SPOCK1 (SPARC (osteonectin), cwcv and kazal like domains proteoglycan 1)
- STC1 (stanniocalcin 1)
- SYNPO (synaptopodin)
- SYT1 (synaptotagmin 1)
- TFPI2 (tissue factor pathway inhibitor 2)
- TMSB15A (thymosin beta 15A)
- TNFSF10 (TNF superfamily member 10)
- TRIM2 (tripartite motif containing 2)
- UBE2L6 (ubiquitin conjugating enzyme E2 L6)
- UCHL1 (ubiquitin C-terminal hydrolase L1)
- VTCN1 (V-set domain containing T cell activation inhibitor 1)
- WLS (Wnt ligand secretion mediator)

Decreased expression (47):
KIF23, CDC20, ASPM, CEP55, TOP2A, RFC2, TACC3, ADI1, LIG1, FOLR1, UBE2C, BUB1, RELB, HSPD1, HMMR, SHCBP1, ARL6IP1, NEK2, HMGB2, NDC80, CDK1, SLC27A2, COQ8A, PTX3, CCNB2,
DKC1, PPIG, FRAT2, CENPA, ODC1, PBK, BIRC5, KIF14, KIF2C, PLK1, PRC1, DLGAP5, CENPF, TPX2, AURKA, MAD2L1, SPAG5, APOBEC3B, DDAH1, NCAPG, CHPT1, CCNA2
